HMGA2 KO MOUSE GSE55340 CREEDSID GENE 48 DOWN
Mus musculus (genes given as human orthologs), ChEA3 benchmark signatures

Content: genes that go down after a single transcription factor is knocked out, knocked down or overexpressed (GEO study)

Genes (274):
CLCA1 TRPC6 SLC10A6 PPP4R4 TOR3A GDPD2 RIGI ARHGEF3 PLD4 IL18 S100A8 RTKN2 SAMD9L REPS2 AQP5 QPCT KCNJ15 NCF1 SLA FABP12 RTP4 GAL PLA2G1B PARP3 KCNJ13
GRAMD2A FLVCR2 GJB6 IFI44 SQOR TMEM100 SCNN1G CSF2 HCK FNDC7 CCL3 SCGB1A1 RAB11FIP1 MIR380 ALDH1L1 CCDC3 CACNB4 LPL NIPAL1 ADRB2 COL4A3 ACE ROS1 ATP7B IGFBP6
SCUBE2 SP100 PLET1 HIGD1B CLEC2D CBLIF GBP7 NUPR1 ARHGEF38 MIR377 LRRK2 HSD11B1 TECRL ITGB6 CLEC1A NR2F6 ANKRD37 CYP4B1 ADORA2B CSF2RB ST6GALNAC5 FABP5 NPR3 MSLN CD53
GBP4 CD36 MIR382 PARP14 TYROBP DTNA RNF39 S1PR1 MIR369 VGLL3 SPINK5 PILRA TMEM116 ISG20 ABCG1 DPT TNFSF15 TRIM16 XAF1 TNFRSF4 LCN2 CAVIN4 CD33 ATP6V1C2 GBP3
TEKT5 MME PIK3AP1 SCNN1A SCGB1C1 VNN1 CFTR RASGRF2 NOXA1 AQP1 TFEC PON1 TRIM5 GVINP1 SP110 TRAF1 ZBTB8B UGT1A10 PLSCR2 MLC1 GNMT CYBB SOAT1 INMT SGPP2
ITGA7 ACKR2 RSAD2 OSMR CDKN2B SFTPA1 MIR412 PARD6B PGLYRP1 WNT3A DAPK2 IFITM1 MMP8 IFI27 PI4K2B IFIT3 IFI35 LAMP3 IL34 PTPRC STAT1 DHX58 ANXA3 USP18 CTSS
STEAP4 MIR543 PYHIN1 LGALS9 LIPG TLR8 OLR1 FPR1 SCNN1B LILRB1 MAP3K6 CCRL2 CDHR3 SEC14L3 TSPAN2 ADCY8 SPOCK2 F3 MIR376B CLDN5 NAPSA TMEM71 ACE2 AGER CD200
IFIH1 CYTIP IFITM3 S100G GIPR ENPP2 TRPM6 MPEG1 RNF213 PLA2G4C HP SLC4A5 LBP SCN3B ACOXL CP LIPH ADAMTSL2 LGALS3BP KCNRG TGM1 TREML4 DPEP1 GABRP MIR300
SFTPD SULT1A1 SEMA7A RASGEF1A GSAP MAP6 CYP2E1 PLEK DENND3 TFCP2L1 ADHFE1 MIR223 MNDA SLC39A8 MLPH C6 NMUR1 TMEM243 LMO7 FAM216B GC IER3 SCEL NFKBIZ PNLIPRP1
SPHK1 SLC52A3 VNN3P FPR2 IFIT1 LRG1 MILR1 C3 MIR218-1 NOS2 CKMT1A EYA2 IRF9 ALDOC PRKAG3 PON3 IRGM IL5 SNTN FHL5 RAB27A DDX60 HDC ITGB2 ENTREP1
PRDM1 SLC36A2 AGT IRF7 TMEM37 PCOLCE2 ABHD5 IGSF6 GADD45G LIMS2 SLC5A1 ATP11A XDH CLEC3B MIR485 LGALS3 TMEM120B GBP2 CLEC7A MIR410 SAA3P SPON1 CST8 ARAP2
